pinacidil-7437
Homo sapiens, Harmonizome dataset CMAP Signatures of Differentially Expressed Genes for Small Molecules

Set type: small molecule perturbation
Association: gene-small molecule associations by differential expression of gene following small molecule perturbation
Measurement: gene expression by microarray

Increased expression (98):
LMF1 DNAJC6 ZBTB14 FSTL3 CFAP410 GGA3 SCAPER PRPH FHL1 SKAP1 PLAGL1 BMP2K SLC7A1 ADAM15 PKNOX1 AKT2 ZSCAN12 SIPA1L3 PASK NAAA KDM8 USP34 SLC25A23 LRRC14 CA11
RBMS2 B3GNT3 SCMH1 BFSP1 TNKS ALDH1L1 TESK2 IRF2BP1 COL1A1 GIT2 ZFX ANKZF1 PPARA HPS1 ARHGDIG MAP3K12 MBNL2 BCKDHB HFE MECP2 INO80D RPAIN STK17B ARNT KLF3
RANBP3 C19orf73 DST PPFIA3 RIMS2 RIPOR1 MPDZ ZNF141 PICALM AR SLC25A12 PODXL2 NPEPL1 FOLR1 AK2 CD53 NF1 WLS FLOT1 KCNF1 FEZ2 RRP1B CUL2 TICAM1 MAST3
GUCY1B2 SYNGR1 GNG3 CLCN2 ZNF573 IRF6 PIN4 SPAM1 SPTLC2 RPL35A PLSCR3 FRMD4A MMP14 LPCAT3 ERG CSPP1 B3GALT4 GABRA5 ZNF589 LMNA LONP2 RAB3IL1 NDE1

Decreased expression (98):
DGKD, FAM86C1P, AGPAT3, GPR27, DRC8, LIN7B, SPATA20, HOXC10, MED15, PCDHA6, BANP, LAMA3, MIR22HG, SETD1A, ZC3H12A, FBXO2, H4C4, MCOLN1, ZSCAN9, MEIS2, TCTN1, MXD3, PROCR, OR7E156P, ZNF516,
DNAJB4, ZBTB3, ZNF586, ITGA5, ZNF623, MUL1, CEP97, H4C3, FAAP100, PRRG2, EGR3, TMEM53, SCUBE2, XRCC3, STARD13, UBQLN4, LRRC61, CHML, PRKX, LZTFL1, RAD54L, SLC12A9, TUBA3C, TMEM51, TSPYL2,
KCTD15, CTSK, SNHG20, GPRASP1, DHX57, MCC, CCDC85C, BPHL, PYCR3, PLCXD1, SPECC1L, RAPGEF6, ACADVL, DAPP1, NPY5R, RPL13P5, VAV1, TINF2, CLUHP3, ODF2, PEX26, ASPHD1, LMBR1L, CBR3, H2AC13,
ARHGEF3, ZNF286A, TWF2, MAMLD1, MBOAT2, ZNRD2, RAMP1, PNPLA6, ATAD5, ABCA11P, PLEKHA1, OGDH, GAB2, TFAP4, SP140L, LRCH1, KRI1, COQ8A, RPAP1, ZNHIT2, GRB7, ZMYM3, PIBF1
